Organism: Homo sapiens
Source: Enrichr library RNAseq Automatic GEO Signatures Human
Set type: genes differentially expressed between conditions of a GEO RNA-seq study

Up-regulated or higher (250):
NCOA4, TNFRSF21, PLEKHG1, SEPTIN11, ABCG2, SLC16A1, PRNP, PSG5, MARCHF8, CAMK1D, MBNL2, AC112229.1, SYT12, FADS1, LCP1, PCSK1N, CREG2, NHS, MGST1, DTX4, VIL1, FAM47E-STBD1, RDX, CCDC68, VGF,
KANK1, SERPINB1, ALDH3B1, MAPK4, RIPK4, SMAP1, MME, CH507-42P11.8, GDPD5, AUTS2, RAB15, C12orf75, HUS1, HSPB8, MATN3, SCARA3, LYPD1, TRGC2, ARHGAP12, VPS50, GALNT3, ANKRD24, NECAB1, TFPI, ASCC1,
DEGS1, ZNF273, BAMBI, ROR2, ACAA2, CLCF1, FBXO30, FOSL2, FAT1, HS6ST2, FLT3, ZNF486, ADORA2B, ATP6V1C2, RP11-613M10.8, FN1, AP003419.11, RIMS2, GLRX5, CORO2A, GPRIN3, SPMIP11, ADGRD1, ADA, G6PD,
AMER2, SUSD1, BOLA3, MEGF9, AGAP14P, DDIT4, MTMR2, WSB2, PARP14, HNF4G, CD109, ITGB6, ANKRD18B, CPE, EPHA4, PRTG, SH3KBP1, S1PR3, NTN4, THNSL1, RPL22L1, RHBG, NT5E, KSR1, SALL4,
XKR6, CILP2, MYPN, RHOU, FEZ2, CHPT1, BCAR1, PPP1R14B, C2orf72, LRRC26, GSTM3, ZMAT4, NICOL1, LAMA3, SLC7A11, HERC3, SLC16A2, ACKR3, TRPV6, SYT10, CCNYL1, UNC13D, WIPF1, LPCAT2, SEPTIN6,
FAM133A, RUNX2, LGR4, CYP51A1, PCSK6, CNNM1, CLYBL, FAM171B, GATA2, GAL, TRIB2, BACE1, BAK1, BEND7, PON2, UPK3A, ZNF43, BMP1, SIRAL2, ENTPD3, ZNF22, SLC9B2, LAMC1, SLC41A2, CTD-2574D22.6,
ADAM9, PDE5A, PGF, SERPINH1, ME1, LOXL2, FGF18, ERC2, CADM1, IL13RA1, LPGAT1, DPY19L2P1, ADCY7, HLA-C, SYNPO, RIN3, MYO16, STXBP5, WASHC2C, ALDH1A3, CPNE4, ATP11C, CTSZ, TLE2, RCN1,
GTPBP10, TRIM16L, UPP1, CLU, KTN1, HES1, NDRG4, FLVCR2, FERMT1, NRP1, HMCN1, MFSD1, MPZL2, BATF, THADA, ME2, ZNF91, TSKU, ID3, FNDC3B, TBX3, SLCO2A1, RWDD1, TRIM16, PEX1,
HPCAL1, ACTN1, ELOVL5, FYN, BMI1, STBD1, HEY1, SLC4A8, L1CAM, TIMM23, SLCO2B1, EEIG2, SBDS, AC008069.2, IL15RA, NR3C1, RALB, MTARC1, BASP1, ITGA3, TRGV9, CHPF, MERTK, CTSC, FAM110C,
SEL1L3, PRXL2A, IFI27L2, AKAP9, TRIP6, PLEKHA2, TCIM, TIMP3, ZFP36L2, MLF1, ITGB1, FUT8, HACD1, NR2F6, CSF1, KCNK3, PLXNA2, TRGC1, RGS16, PITPNM1, NPNT, ZKSCAN1, CD59, DIO2, ADGRG6

Down-regulated or lower (250):
AC007325.2, AC008810.1, ACSS1, ADAMTS15, ADCY1, AGR2, AGR3, AKR1C2, AL031664.1, AL135745.1, ALCAM, AMOT, AMPH, ANTXR1, ANXA6, APBA1, ARHGEF28, ARHGEF37, ARID1A, ATAD2, ATP2C2, ATP5IF1, B3GALNT1, B3GALT5, BCL2L1,
BLVRA, BMP4, BMP6, BMP7, BRINP2, BTG3, C1orf226, C1QTNF9B, C6orf141, C9orf152, CA2, CADPS2, CALML5, CAPN5, CCNE2, CD302, CDK11B, CDK14, CEP15, CEP85, CFAP119, CHAF1B, CLIC3, CMAHP, CNOT8,
COL12A1, COL1A1, COPG2, CRISP3, CROCC, CRY2, CYP2J2, DCAF12L2, DCLK1, DDAH1, DHFR, DHRS1, DIP2A, DIRAS2, DNAJA4, DNM1, DOCK3, DYRK1A, E2F2, ECI1, EGR3, ELAPOR1, ELOVL2, ELP2, EPB41L4A,
EXOSC10, EYA4, EZH2, FANCD2, FANCI, FAT4, FBXO27, FIGN, FMC1-LUC7L2, FOXJ3, FZD4, GET1, GNA14, GNB1, GNPTG, GPATCH2, GRIK3, GTF3C1, HDAC1, HERC6, HEY2, IFITM10, IFT140, IGFBP5, INTS11,
ISOC1, JAK2, KCNC3, KDM4A, KLF9, LIG1, LMBR1, LSS, MAP3K6, MCM3AP, MKRN1, MTOR, MTURN, MUC1, MUC5AC, MYO10, MZB1, NAB2, NCDN, NFATC2IP, NFIL3, NFYC, NHERF2, NOS1AP, NPR3,
NR3C2, NR4A2, NTN1, NXPH3, PABPC1L2B, PAQR4, PCDHA6, PCDHB2, PCDHB3, PCDHGA2, PCNT, PDE1A, PDGFC, PDIK1L, PFKL, PGR, PHF13, PIAS1, PIK3R1, PIK3R3, PKIB, PKMYT1, PKP1, PLCB4, PLD1,
PRG4, PROB1, PRRT3, PTBP2, PTPRN2, PYCARD, RAB11FIP3, RAD54L, RAMP3, RBBP4, RBM11, RERE, RERG, RIMS1, RNF32, RP1-283E3.4, RP11-152F13.13, RP11-295K3.1, RP11-876N24.1, RP11-958N24.2, RP11-98J23.2, RP5-1022E24.6, RSRP1, RTEL1, SCMH1,
SCUBE2, SDC2, SELENBP1, SEMA4A, SEPTIN5, SFXN2, SGK3, SH2B1, SHH, SLC2A1, SLC35C1, SLC35E2B, SLC37A1, SLC37A3, SLC38A1, SLC39A6, SLC44A5, SLC5A12, SLC9A2, SLITRK4, SLITRK5, SORCS2, SOX2, SPDEF, SPIDR,
SPTSSB, SRRM1, SRRM4, SRSF4, SSR4P1, SULF1, SYCP1, SYT7, SYTL1, SYTL4, TBC1D9, TCAF1, TFF3, THSD4, TIAM1, TJP2, TLE1, TLE1P1, TMCC3, TMEM26, TMTC1, TNFRSF19, TNRC18P1, TP73, TPBG,
TPR, TRAM1L1, TRAPPC10, TRAPPC6A, TSPAN12, TSPAN13, TSPAN4, TSPAN9, TST, TSTD1, TTC39A, TUBBP5, TUT4, TXLNA, U2AF1, UGDH, VPS28, VPS37B, VXN, WASF2, WDTC1, ZDHHC18, ZDHHC22, ZG16B, ZSWIM5

Gene list: Ror2 Revealed Module Non-Canonical GSE74383 3
Study: GSE74383
